Gene set: BRD-K47474571
Species: Homo sapiens
Database: Harmonizome dataset LINCS L1000 CMAP Chemical Perturbation Consensus Signatures
Set type: small molecule perturbation
Association: gene-small molecule associations by differential expression of gene following small molecule perturbation
Measurement: gene expression by L1000 assay

Increased expression (217):
SOCS2, FAT4, F12, F9, SLC10A1, PTGIS, COL5A1, KNG1, CDO1, APCS, CETN3, ADH1B, SLC38A4, AFM, SERPINC1, CPN2, BAAT, MBL2, HNRNPA3, RGS14, ROCK2, CFHR5, HPR, ABCA6, CYP2C9,
STK10, NHLH2, PLG, UPB1, APOC3, NR1I3, HAO1, LTA, FNBP1, BGN, HPD, LECT2, ITSN1, MTR, MASP2, DKK2, C8A, VTN, TTR, CCN2, HP, SNX7, CFHR4, SERPINA10, SEH1L,
CFHR2, MAP4K5, TRAF5, GFOD1, PAFAH1B1, ELAC2, DPYSL3, SULT2A1, SH3PXD2A, COL1A1, HSD11B1, CDH11, EVI5, SERPING1, CD248, PTPN11, EXTL3, C9, NEDD4, EPYC, C8B, MPRIP, F2R, ZNF395, F2,
ABCB11, CYP2D7, GLYAT, CYP3A4, SLC35E2B, DPP4, NAB1, DMXL1, TNFRSF8, ANGPTL3, ITIH1, BHMT2, CYP4A11, GPR153, HPX, PPP1R16B, COL5A2, SAR1A, ROCK1, TMEM50A, SLCO1B3, STRN3, MOB1A, CCL16, APOA2,
THY1, TASOR, BICC1, UGT2B4, FOXA2, AHSG, DHFR, AQP9, NMT2, AMACR, CES1, CFTR, PPP4R1, PTPRD, SPP2, EDAR, RBM8A, FGL1, FABP4, PRRX1, DST, PTPRG, H2BC5, CDYL, LUM,
SPTAN1, KCNJ1, UBQLN4, C5, VPS13C, CPB2, CYP2C8, COL3A1, PMPCA, AMBP, TTPA, COL16A1, HNRNPR, C2orf68, BPTF, NR1I2, COL6A1, WWC3, CCDC102B, TGFB1I1, SEM1, KLHDC2, SNX1, ORM1, NACC2,
ZC3H13, RDH14, PAH, CAD, CDK14, BICRAL, CRIM1, GLS, AKAP11, ITGAV, B4GALT6, TERF1, CRHBP, NRG1, SKIC3, VGLL3, C6, S100PBP, WDR3, APOF, MFAP2, NEMF, HMG20A, F2RL1, AGXT,
GYS2, MTREX, DPYS, LRRC32, AGGF1, PCGF3, RTF1, ZEB1, SLC2A2, ETNK2, MMP2, NPR2, CEP192, KLF13, NEK9, AKR1C4, TDO2, ADH1A, C7, HYAL1, C1RL, GAS1, NUP62, FBLN2, PPIP5K2,
IQSEC1, DNAAF2, KPNA3, TFAP2A, CHD9, ATP11B, ACAA2, ATP10B, TFR2, CYP4F3, EMILIN1, PTPN9, GPX2, FZD1, EIF4G2, FGB, AADAC

Decreased expression (157):
PYCR1 HLA-DMA HLA-DRB6 ATP6V1F AP3S2 SLCO1C1 FABP7 BTRC KYNU ZNF253 RNASET2 ZNF211 RNFT2 MLF1 MAX SPINT2 ZNF134 SNX3 SDF2L1 HPCAL1 GLB1L2 PIERCE1 OAZ2 FIG4 MECR
GCAT CD86 IFT56 RHPN1-AS1 TMED3 VAMP8 P3H2 SERGEF KLRB1 BAIAP3 IL10RA ZNF419 SCPEP1 ZNHIT1 DBR1 NRXN1 STIP1 LSM4 DNAI7 COX8A CIITA DIO2 COX17 YY1 SLC18A2
ARF5 RBM47 MFSD1 STK16 OAZ1 MT1F PDIA3 ZNF394 HLA-DMB CSF2RA PSAP CASQ2 MANBA BLVRB MLYCD LAMA1 MAFB PLD1 SMARCD2 CLDN7 CD180 ZNF250 COMMD9 HERPUD1 ASTN1
MT3 AHSA1 ORMDL2 NMB TNFSF13 SMPD2 DCAF11 DHRS2 PTPRH ZNF557 POLR2G SNTA1 SULT1A1 REXO5 MYOM2 SAT1 CEP70 TTLL7 CTSH SLC16A6 LYZ YIPF1 GABPA TYROBP G6PD
TUBBP5 FCER1G TSPAN7 VPS26C NSFL1C SULT1A2 TMEM255A PDK4 MTMR12 CCNO NANS S100A14 SIGLEC7 WHR1 ZKSCAN5 NSUN3 GABRB1 IGSF1 RNASE6 AFF4 POLR2L RIT1 HLA-DQA1 CDC40 CACYBP
GALNT3 MYF6 HLA-DOA ZNF227 NUPR1 CD1C EMC6 DGKE YIPF2 MAOA MTMR14 MS4A6A CAPN9 SAE1 CLEC4A HLA-DPA1 OAZ3 HRK OCEL1 VCX2 ZDHHC11 ZNF552 NEU1 CSF1R CSN1S1
ALOX5 PNRC1 DDIT4 ZNF556 BIRC3 ARPC3 DNAJC3
